CPC008 VCAP 24H-ncgc00165193-01-10.0
Homo sapiens, Enrichr library LINCS L1000 Chem Pert

Set type: genes differentially expressed after treatment with a drug or compound
Resource: https://clue.io/

Up-regulated or higher (8):
- ACO2 (aconitase 2)
- ALDOB (aldolase, fructose-bisphosphate B)
- APOC4 (apolipoprotein C4)
- BRCA2 (BRCA2 DNA repair associated)
- CA5BP1 (carbonic anhydrase 5B pseudogene 1)
- CDKN2A (cyclin dependent kinase inhibitor 2A)
- GM2A (ganglioside GM2 activator)
- HLA-DMA (major histocompatibility complex, class II, DM alpha)

Down-regulated or lower (23):
DSG2 JPT2 LDAH ZNF83 ESR1 PRKACA TUBB6 ATXN10 DNAI2 KLF3-AS1 SHB APEH MSH6 FOXD2 ADAM28 FEZ2 PROS1 DDX19A ACOT7 ITGA2B BZW1 ACSBG1 ASGR1
